Organism: Homo sapiens
Source: Harmonizome dataset Carcinogenome Chemical Perturbation Carcinogenicity Signatures
Set type: small molecule perturbation
Association: gene-small molecule perturbation associations by differential expression of gene following small molecule perturbation
Measurement: gene expression by L1000 assay

Increased expression (10):
- TCEA2 (transcription elongation factor A2)
- MAP7 (microtubule associated protein 7)
- GATA2 (GATA binding protein 2)
- PLS1 (plastin 1)
- ALAS1 (5'-aminolevulinate synthase 1)
- CXCR4 (C-X-C motif chemokine receptor 4)
- EDEM1 (ER degradation enhancing alpha-mannosidase like protein 1)
- RRS1 (regulator of ribosome synthesis 1)
- MICALL1 (MICAL like 1)
- BAG3 (BAG cochaperone 3)

Decreased expression (10):
- TSPAN4 (tetraspanin 4)
- PSMB8 (proteasome 20S subunit beta 8)
- S100A4 (S100 calcium binding protein A4)
- BASP1 (brain abundant membrane attached signal protein 1)
- TIMM9 (translocase of inner mitochondrial membrane 9)
- THAP11 (THAP domain containing 11)
- POLR2L (RNA polymerase II, I and III subunit L)
- G3BP1 (G3BP stress granule assembly factor 1)
- RGS2 (regulator of G protein signaling 2)
- SOAT2 (sterol O-acyltransferase 2)

Gene list: CRCGN016_MCF10A.WT.HP_24H:D09
tributyltin 0.11 um perturbation at 24 h in MCF10A.WT.HP (Carcinogenome)
